Organism: Mus musculus
Source: KnockTF
Method: differential expression after knockdown or knockout of a transcription factor or cofactor; direction is not given

Most changed genes, in the source's order (200):
Dkk2, Rpl39l, Postn, Upk3b, Myrf, Gpm6a, Penk, Morc1, C3, Wt1, Reck, Krt14, Thbd, Aldh1a1, Srpx2, Wnt4, Rpp25, Podxl, Hoxd10, Krt8, Krt18, Clec2g, Slc47a1, Arhgap24, Aspn,
Tex19.1, Msln, Aldh1a2, Tmem45a, Adm, Smoc2, Frmd4b, Gas2, Svep1, Col10a1, Slc1a6, Pou3f1, Agtr2, Zfhx4, Abca4, Abi3bp, Rspo2, Ogn, Hp, Hoxd13, Cntn3, 1700018B24Rik, Tnni1, Mst1r, Krt7,
Lin28a, C1qtnf3, Zfp521, Slc16a7, Fzd8, Bhlhe22, Ltbp2, Isyna1, Tnmd, Lgals7, S1pr5, Cyba, Sorcs2, Dmkn, Crabp1, Cpz, Tnnt2, Tex101, Mfap4, Sod3, Cav3, Ppbp, Cyp2s1, Pth1r, Ptn,
Smim48, Cxcl14, Lmcd1, Itih5, Slit2, Omd, Tfap2b, Shroom3, Armcx4, Bnc1, Padi3, Itm2a, Col11a1, Rgs2, Col2a1, Cdo1, Piwil2, Evpl, Ccnb1ip1, Rhox5, Cyp2j6, Pard6b, Npr2, Dkk3, Epha3,
Folr1, Eif2s3y, Tcf23, Cbr2, Smpdl3a, Lsr, Gjb5, Smpd3, Epcam, Aass, Ppp2r2b, Lrp2, Ddc, Nlrp4c, Col6a3, Thbs2, Slc6a4, Amhr2, Olfm1, Serpinb6b, Cldn3, Il1rl1, Qpct, Plxdc2, Nr2f1,
Lama4, Rspo1, Olr1, Il17d, Robo1, Adrb1, Ddx3y, Foxg1, Spats2l, Prrx1, Rhbdl3, Hoxc8, Hamp2, Cadm1, Capn6, Prrx2, S1pr3, Nkain4, Gpm6b, Nup210, Snai2, Esyt3, Cldn15, Krt17, Mgst1,
Scara3, Rbp4, Mef2c, A4galt, Ano1, Serpine2, Slco3a1, Aoc3, Slc39a4, B3galnt1, Prkcb, Ccl17, Nherf1, Prkg1, Myom1, Slc1a3, Ankrd1, Ppargc1b, Aqp1, Islr, Asz1, Ltbp1, Sparcl1, Gem, Col1a2,
Ctsk, Igf2, Tfcp2l1, Prr15, Krt36, Fbln5, Tmem47, Uba1y, Sdsl, Ccl2, Nsg1, Runx1t1, Dpysl5, Bcl3, Krt19, Sack1g, Hlx, St3gal6, Gng2, Tm4sf5, Thbs4, Arhgef16, Mal2, Col12a1, Saa3

Perturbed factor: Dnmt1 (DataSet_11_192)
